MCF7 ENMD-2076 1ΜM 24H
Homo sapiens, Enrichr library Sciplex Drug Perturbation Signatures 2025

Set type: genes differentially expressed after treatment with a drug or compound
Resource: https://jaspar.elixir.no/

Up-regulated or higher (498):
H3C12 NCAM2 SPATS2L DNASE1 ASCC3 SH3BP5 UBE2B UBR1 NEDD9 UBE2R2 ELOVL2 ASAP1 SGPP1 BRWD1 ACYP2 CALCR MYL12B CEP350 GOLGA2 DTWD2 LHFPL2 ZFX VCP LMBR1 ACBD6
FOXN3 CCZ1B TENM3 THSD4 VAV2 DDB2 GLCCI1 PGR ARF4 RNF115 NBEA B4GALT1 ARHGAP32 MAPK8 CERT1 UBE4B RNF150 RAB3GAP1 VAV3 MORF4L2 CCSER1 PPM1A PIK3R1 ATP1A4 WDR44
VPS54 MAN1A1 HERC4 ZBTB38 SLC38A2 PPM1H UGDH GRHL2 HSPB1 HRNR BMPR2 INPP4B TOGARAM1 DSPP MAGI3 CST3 ZKSCAN1 CDC14A SQSTM1 EHBP1 TMEM164 NAV1 TPD52 TAX1BP1 DEPTOR
LARGE1 ARPP19 EZR KIAA1217 KLHL5 CEP95 MAST4 DPH6 REPS2 SLC26A2 PDZRN3 BCL2L1 RRM2B HAGH UGCG FBXL5 ITPRID2 PLCD3 MXD4 HNRNPUL1 FOXK2 FRAS1 ATOSA MB21D2 MBD5
DAAM1 CCDC83 SMC5 EXOC6B PAWR USP8 KATNBL1 ADIPOR2 CCDC12 TTC7A TAPBP HSPBP1 SESN2 PATJ SYTL4 ING4 MICU1 RALGAPA1 PHF21A NFKBIA MVP DDIT4 SLC39A10 WWTR1 ADAMTS9
PSMD4 CHLSN RALGPS2 TBC1D9 BABAM2 VCL TBC1D4 TOP1 MYO10 AP3S1 WWC3 PPP2R3A LRCH3 GNB1 EMCN KRT8 CROT CNKSR3 YWHAZ PDS5A PHIP GMDS NDRG3 PRKCZ PSMB6
FOXP1 RAB10 GOLGA4 ZNF83 ARID2 RASGRP1 PPP3CB ZMAT2 ZFP36L2 EPM2AIP1 INTS13 SPIDR ANK3 SAMD12 PPM1D TRAPPC10 DNAJB6 SAFB2 H2BC8 KAT6B ATP6V1G1 PDSS2 RBL2 CA2 MPP7
OVOL2 FOSL1 COP1 PTPRG ARMH4 ZNF652 H3C4 ZC3H14 NOS1AP JAK1 SYTL1 CHD6 STX12 ENSA SNX29 TXNRD1 CHKA SYNGAP1 CHDH CDPF1 ZMYM2 CASK GSK3B IRS1 MORF4L1
DDHD1 CCNG1 KIF1C TACC1 MTSS1 TLK1 LMX1B PALLD ITGA3 RBM25 SLC25A25 PPM1L ELP4 FOXO3 STRN3 SACK1B GOLM2 H2AC6 S100A11 GREB1 ALCAM CEMIP2 VPS13C RBM47 LPIN1
TPM4 RHOU LYPD6B ZNF235 EPB41L5 VPS13B CAPN2 TJP2 TSPAN15 RO60 MCCC2 MARK3 FAM174B SENP5 EVI5 RUNX1 MRTFA EXD3 H2BC5 DLC1 XIAP ABCA12 SHROOM2 STARD13 KIAA1549
CTBP2 MLPH FRS2 RARA ARIH1 MSI2 BASP1 CLIC4 IQCN TUSC3 DCDC2 RSL1D1 CYTH1 BTBD10 BTBD1 RFX7 CHD9 GREB1L ANXA2 GIPC1 TNFRSF11B REV3L PLXDC2 PTPRE CUX1
ELAPOR1 NFE2L2 EIF4G3 COBL RARG SUN1 MAVS PIP5K1A SLC9A2 ST3GAL1 DSCAM RABGAP1 KMT2C CAV1 SYTL2 OSTM1 ZDHHC7 RAB31 ABAT TIAM2 KLF6 MGLL SLC30A5 DIP2B SARS2
ZBTB10 IPO7 LUC7L3 CCDC146 RDX FGF13 KRT18 EEIG1 PICALM XBP1 WWP2 PLEKHA6 MAP4K4 GDF15 TMEM64 SF1 ITPKC TBL1X YIPF5 RABEP1 IGFBP4 USP4 LURAP1L PREX1 KRT80
GATA3 OSGIN2 DNMBP GALNTL6 OSBPL9 NXNL2 ATAD2B WDFY3 KRT19 SSBP4 PPP2R1A ACIN1 ARFGAP3 ABCC5 POLR1D FBXO22 MAPKAPK2 MYOF NRCAM TPD52L1 AGO3 TBC1D22A TRIM27 PPP1R1C SULF2
ESRRG MYH14 FGD4 TPM1 WRNIP1 SMAP1 MBOAT1 PHLDA3 PAPSS2 KIAA0513 ERC2 SLC25A21 SLC37A1 UBXN2B BRAF MIDEAS TARS2 CUL2 OSBPL10 VMP1 STIM2 PHPT1 GART IGFBP5 TMEM131L
CHURC1 VIPAS39 EVL CCNG2 CLCN3 FDFT1 SGCG ILRUN MYO1B KIAA1958 HOMER1 PDCD6 MDM2 ZBTB2 ATXN3 ARFIP1 RAD23B TOP2B BCKDHB CACNG4 SREBF2 CLDN4 POLH KIF5B PERP
COQ10B RPS27 SEMA3C GTF2I CCNK H4C8 DNAJC13 KDM5B DCBLD2 NRIP1 TAOK1 STC2 ARHGEF3 PPP2R2D NUCB2 RYBP CORO1B TBX2 PACS1 POLR3E CMBL ATP8B2 FBXW7 JMJD1C MAP3K2
NT5C2 AP1G2 AFF1 AGO4 TAOK3 PRKCH KDM5A OTUD7B TMEM178B CELSR2 RGS6 UST PMM2 IVD LARP4B AMMECR1 MYL6 RBM33 MAP3K13 ZNRF1 NUMB ZNF609 HIVEP3 MALRD1 HECTD1
ATP2B1 LGALS3 GPRC5A SRGAP1 MARCHF5 IQANK1 MEF2A SPATS2 ANO10 SPECC1 SPTSSB NPAS3 MYO6 FUT8 TRPM7 ZNF280D NOCT SOX4 SLC19A2 WIPI1 CTNND2 ABHD2 STOM PDCD4 PTK2
UEVLD GAPVD1 PKN2 GCC2 MCPH1 AREG BCAS3 CAPN8 ARHGAP26 UBE2H MAP4 LCOR PARD6B MED13 PRKX BAG3 DDAH1 TMEM144 MINDY2 ATP5MC2 PPP1R13B GAN PTPRK

Down-regulated or lower (499):
CD2AP, NUP155, MAP3K20, HIPK1, DYNLL2, UBAP2, OGA, SDK1, PRR11, PLCB1, RPS21, TOPBP1, EEF2, INTS2, APBB2, MRPS25, RPL18, HLTF, WDR20, CNNM2, NUP107, RPL3, CDK13, TCF7L2, SRSF4,
SYNGR2, SYCP2, EPCAM, WDHD1, CSNK1A1, PKP4, AKAP13, UNK, TMBIM6, XRCC4, HSP90B1, PAICS, MKI67, RPS9, PRC1, VOPP1, DDX6, CCNF, HP1BP3, RPL15, SUCLG2, DIAPH3, SF3B3, LRPPRC, MCM10,
RPS17, SUZ12, RPL32, NUP210, STRN, MACROD2, ARFGEF3, ATP5F1E, TRIM25, RPL13A, ABHD12, CD63, GTF2IRD1, CDV3, BRCA2, CD81, FMN1, ASPM, MED12L, TRIP12, GNAQ, ANKRD28, ITGB1, HDAC2, FANCD2,
RPL4, KIAA0232, NCOA2, FOXA1, WIPF1, AKAP10, PARP14, EXOC4, PDE8A, RACK1, TUBA1B, KMT2A, LDLRAD4, KNTC1, NUCB1, ZRANB3, SYT12, PPIB, RNF213, CBX1, TMEM192, MTDH, ITGB4, NHP2, YWHAE,
NAA25, GLG1, POLDIP3, TMCC1, PTGES3, ATF7IP, NR2F2, ODF2, TUBD1, FANCI, TMTC2, ADGRG6, FOXRED2, KIF20B, MAP7, ZNF638, UBA2, RPL28, CDCA4, RANBP17, PTRH2, ATP2B4, TPX2, CBX5, ITGAV,
SLC24A3, TM9SF2, ZNF148, KDELR2, RERG, PCNX4, CLTC, EIF3A, TMPO, LRCH1, PBX3, DCAF7, RSRC1, POLA1, FANCA, ADAMTS19, LONRF2, SETD3, P4HB, PRRC2B, TM7SF2, TASP1, EZH2, KHDRBS1, XRCC5,
THRAP3, NLK, GMPS, ZC3HAV1, NUCKS1, GPATCH8, PPP1R21, CADPS2, POLK, ITM2B, SMIM44, TPBG, TRAP1, TRPS1, TCERG1, CASP8AP2, SMC1A, TMEM150C, RAD51B, CARMIL1, SLC31A1, PRKDC, RPL19, TTLL10, MTHFD1,
COG4, DHDDS, ADGRV1, PDIA6, CDK5RAP2, PRKCE, RAB33B, OS9, CHD8, PCSK6, SMYD3, NDUFAF6, PPP1R12B, NHS, RNASE3, VPS72, TPR, TMX1, RNGTT, GNA14, POLR3C, MYO1D, WDR62, JARID2, ELP2,
POLE2, RBPMS, BPTF, PLEKHA7, APLP2, ARHGAP11B, NOP58, NUP214, RPL35A, POTEF, SYNE2, RRM2, LIMS1, MAML3, NFX1, SLC3A2, CTSD, DOP1B, SSR4, SET, AGPAT3, MMS22L, NCAPG2, CAMSAP2, ABR,
DNMT1, TMEM245, SMC6, NSMCE2, HM13, SPOP, PTPRA, MUSK, FUS, ENO1, PTTG1IP, ZNF367, ABCA5, STAU1, HSPD1, BMP7, LGALS3BP, FANCM, GLYR1, CMIP, FAF2, RYK, TIMM9, MGP, MIA3,
CAPNS1, MRPL13, SNRPD2, GATAD2B, EIF4G1, GNPDA1, PROC, FRYL, PITPNB, BRCA1, SIN3A, BIRC6, CEP128, SCUBE2, RAD51C, EXOC1, LOC112694756, RPS11, AURKA, ZNF346, RPL7A, NIPSNAP1, EPHA6, DICER1, SLC9A7,
DNA2, KDM2A, NT5C3A, BCL2, RPL14, CLSPN, TASOR2, LTBP1, PRELID1, RPS3, RB1CC1, SCD, HSPA9, IFI6, AGR2, RFWD3, SPIRE1, SLC7A2, PARD3, USP1, LDHA, PRRC2C, RTN3, PTPRS, SEC11A,
SUGP2, SUMF2, KIF4A, NUMA1, DHTKD1, GPHN, TRIM33, FAM222B, DNAJC1, AKAP1, SRRM2, MASTL, RPS7, ATP2A2, ZC3H4, STT3B, RPS19, TAMM41, ZNF800, ANKRD17, LY6E, TRIM37, CELSR1, ZNF106, RCC2,
RPS16, HSP90AA1, PKMYT1, POLR1A, RPS23, TUFM, HELLS, BTBD7, SAP130, VAPB, SPG11, RBL1, CALU, RPS25, LNPEP, NSD2, SLC39A6, TTF2, SMC4, SEC61A1, BCL9L, ATXN7L1, MIS18BP1, JPT1, WWOX,
PHACTR4, PCNT, DENND1A, RPL30, BSG, MCM7, FANCC, HDGFL3, CYB561, KDELR1, GTF3C1, TP53, IGF1R, GRB2, ASH1L, HADHA, STIL, NALF1, PABPC1, CRTC1, BCAP31, SPDEF, RGS3, CCNI, TIAM1,
SLC1A5, RPN2, CLDN3, MGAT5, ARPC2, AKAP9, CALR, VKORC1L1, ATAD5, SPC24, COX6C, ACACA, RPLP1, METTL8, SRPK2, ATXN2, MYO19, CA12, PITPNA, CPSF6, PKM, NFATC2IP, WAC, EIF2AK2, LYPLA1,
CCDC47, PTGES2, SCAI, KNL1, MBNL1, RMND1, GPD2, KPNB1, ATG7, MCM4, SOS1, LAMP2, RPS18, RPS6, PHB1, ZMYM4, USP32, RPS29, PFN1, GLE1, UBR5, H3-3B, RPL23A, RPLP2, BAZ1A,
PFKP, CDT1, ZBTB7A, NVL, KTN1, CSE1L, RC3H1, KIF1B, ZMYND8, AGAP1, PIEZO1, NOL10, CENPP, PPM1G, VDAC2, RPL37, CANX, FBXL20, TLK2, RNF216, GAPDH, YWHAB, BRIP1, HAT1, NHSL1,
RTN4RL1, RPL29, ATAD2, IQGAP1, RPS2, MAU2, THBS1, TUBB, TOP2A, GALNT6, EIF2S3, SLC25A1, LPP, SERPINA3, TFF1, CKAP5, PMEPA1, PLEC, FZR1, MLEC, TET3, BRI3BP, EPB41L2, OXR1, DNASE2,
POLR2A, RPS5, TXN2, HACD3, EXT1, XYLT1, RAD18, ARRB1, UBB, LRIF1, GFRA1, XPO1, RAD21, SSR1, ATXN10, WWC1, SKA2, BARD1, TPI1, TPM3, RNASE1, KPNA2, NCAPD2, RAB22A
